Organism: Mus musculus
Source: Enrichr library Drug Perturbations from GEO 2014
Set type: genes differentially expressed after treatment with a drug or compound
Resource: http://www.ncbi.nlm.nih.gov/geo/

Up-regulated or higher (62):
- Actb (actin, beta)
- Actg1 (actin, gamma, cytoplasmic 1)
- Arhgdib (Rho, GDP dissociation inhibitor beta)
- AY036118 (cDNA sequence AY036118)
- B2m (beta-2 microglobulin)
- Btg1 (BTG anti-proliferation factor 1)
- Ctla4 (cytotoxic T-lymphocyte-associated protein 4)
- Ddx5 (DEAD box helicase 5)
- Ddx6 (DEAD-box helicase 6)
- Dgka (diacylglycerol kinase, alpha)
- Eef1a1 (eukaryotic translation elongation factor 1 alpha 1)
- Eef2 (eukaryotic translation elongation factor 2)
- Ets1 (Ets proto-oncogene 1, transcription factor)
- Flicr (Foxp3 regulating long intergenic noncoding RNA)
- Gapdh (glyceraldehyde-3-phosphate dehydrogenase)
- Gas5 (growth arrest specific 5)
- Gbp2 (guanylate binding protein 2)
- Gimap4 (GTPase, IMAP family member 4)
- H2-Q6 (histocompatibility 2, Q region locus 6)
- H3c1 (H3 clustered histone 1)
- Ifngr1 (interferon gamma receptor 1)
- Il2ra (interleukin 2 receptor, alpha chain)
- Il2rb (interleukin 2 receptor, beta chain)
- Il6st (interleukin 6 signal transducer)
- Il7r (interleukin 7 receptor)
- Inpp4b (inositol polyphosphate-4-phosphatase, type II)
- Jak1 (Janus kinase 1)
- Ly6a (lymphocyte antigen 6 family member A)
- Ly6e (lymphocyte antigen 6 family member E)
- Malat1 (metastasis associated lung adenocarcinoma transcript 1 (non-coding RNA))
- Ms4a6b (membrane-spanning 4-domains, subfamily A, member 6B)
- Psap (prosaposin)
- Nabp1 (nucleic acid binding protein 1)
- Nlrc5 (NLR family, CARD domain containing 5)
- Pabpc1 (poly(A) binding protein, cytoplasmic 1)
- Pim1 (Pim1, proto-oncogene, serine/threonine kinase)
- Pparg (peroxisome proliferator activated receptor gamma)
- Prrc2c (proline-rich coiled-coil 2C)
- Ptprc (protein tyrosine phosphatase receptor type C)
- Rmrp (RNA component of mitochondrial RNAase P)
- Rn18s (18S ribosomal RNA)
- Rnaset2a (ribonuclease T2A)
- Rny3 (RNA, Y3 small cytoplasmic (associated with Ro protein))
- Rpl10a (ribosomal protein L10A)
- Rpl17 (ribosomal protein L17)
- Rpl19 (ribosomal protein L19)
- Rpl27a (ribosomal protein L27A)
- Rplp0 (ribosomal protein lateral stalk subunit P0)
- Rps26 (ribosomal protein S26)
- Samhd1 (SAM domain and HD domain, 1)
- Scarna17 (small Cajal body-specific RNA 17)
- Slc28a2b (solute carrier family 28 member 2b)
- Snora52 (small nucleolar RNA, H/ACA box 52)
- Socs2 (suppressor of cytokine signaling 2)
- Stat1 (signal transducer and activator of transcription 1)
- Tpt1 (tumor protein, translationally-controlled 1)
- Trp53inp1 (transformation related protein 53 inducible nuclear protein 1)
- Trpc4ap (transient receptor potential cation channel, subfamily C, member 4 associated protein)
- Txnip (thioredoxin interacting protein)
- Ubc (ubiquitin C)
- Ube2h (ubiquitin-conjugating enzyme E2H)
- Usp3 (ubiquitin specific peptidase 3)

Down-regulated or lower (35):
Aldoa, Atp6-ps, BC085271, Cacybp, Canx, Ccl5, Cd52, Cd82, Eif4a1, Eif5a, Eno1, Gapdh, Gm12070, Gm6682, Gpi1, H4c17, Hsp90aa1, Hsp90b1, Ldha, Lgals1, Mif, Npm1, Pgk1, Pkm, Ppia,
Prelid1, Ptges3, Rbm3, Rpl9, Rps18, Rps2, Rps3, Slc2a3, Tpi1, Tuba1b

Gene list: pioglitazone mus musculus gpl6246 gse37533 chdir
Study: GSE37533
